Gene list: MGS1149 Murine Lmna H222P knockin EDMD model age10w heart heterozygous v homozygous GSE6397
Species: Mus musculus
Database: Enrichr library SysMyo Muscle Gene Sets
Study: GSE6397
Set type: genes differentially expressed in disease samples or models against controls
Resource: http://sys-myo.rhcloud.com/

Up-regulated or higher (10):
Acer2, Adh1, Cebpb, Gpihbp1, Igsf21, Kcnh3, Rapgef4, Rpl15, Sgk1, Timp4
